Gene set: BRD-K64800655_PHA-793887_LNCAP_3_h_10_um
Species: Homo sapiens
Database: Harmonizome dataset LINCS L1000 CMAP Signatures of Differentially Expressed Genes for Small Molecules
Set type: small molecule perturbation
Association: gene-small molecule associations by differential expression of gene following small molecule perturbation
Measurement: gene expression by L1000 assay

Increased expression (57):
- 1060P11.3
- ACTA2 (actin alpha 2, smooth muscle)
- ACTG2 (actin gamma 2, smooth muscle)
- AMIGO2 (adhesion molecule with Ig like domain 2)
- BST2 (bone marrow stromal cell antigen 2)
- C3 (complement C3)
- CA1 (carbonic anhydrase 1)
- CA12 (carbonic anhydrase 12)
- CCL20 (C-C motif chemokine ligand 20)
- CNN1 (calponin 1)
- COL1A2 (collagen type I alpha 2 chain)
- COL5A2 (collagen type V alpha 2 chain)
- COL6A3 (collagen type VI alpha 3 chain)
- CP (ceruloplasmin)
- CRYAB (crystallin alpha B)
- CTSV (cathepsin V)
- DLK1 (delta like non-canonical Notch ligand 1)
- DNAJC12 (DnaJ heat shock protein family (Hsp40) member C12)
- DST (dystonin)
- EIF1AY (eukaryotic translation initiation factor 1A Y-linked)
- EIF2S3 (eukaryotic translation initiation factor 2 subunit gamma)
- GPM6A (glycoprotein M6A)
- HBE1 (hemoglobin subunit epsilon 1)
- HOXC6 (homeobox C6)
- IFI6 (interferon alpha inducible protein 6)
- IFITM1 (interferon induced transmembrane protein 1)
- IGFBP5 (insulin like growth factor binding protein 5)
- IKBKE (inhibitor of nuclear factor kappa B kinase subunit epsilon)
- KCNMA1 (potassium calcium-activated channel subfamily M alpha 1)
- KMO (kynurenine 3-monooxygenase)
- KRT8 (keratin 8)
- LGALS3BP (galectin 3 binding protein)
- LMO3 (LIM domain only 3)
- MAP1B (microtubule associated protein 1B)
- MUC1 (mucin 1, cell surface associated)
- MUC5B (mucin 5B, oligomeric mucus/gel-forming)
- MYLK (myosin light chain kinase)
- NTS (neurotensin)
- PAPSS2 (3'-phosphoadenosine 5'-phosphosulfate synthase 2)
- PLAT (plasminogen activator, tissue type)
- PLCB4 (phospholipase C beta 4)
- PLOD2 (procollagen-lysine,2-oxoglutarate 5-dioxygenase 2)
- PLPP2 (phospholipid phosphatase 2)
- POSTN (periostin)
- PRAME (PRAME nuclear receptor transcriptional regulator)
- PRKCB (protein kinase C beta)
- RARRES2 (retinoic acid receptor responder 2)
- SERPINE2 (serpin family E member 2)
- SFRP1 (secreted frizzled related protein 1)
- SLC4A4 (solute carrier family 4 member 4)
- SPAG4 (sperm associated antigen 4)
- STS (steroid sulfatase)
- TFRC (transferrin receptor)
- TMEM158 (transmembrane protein 158)
- TRH (thyrotropin releasing hormone)
- TUSC3 (tumor suppressor candidate 3)
- ZNF91 (zinc finger protein 91)

Decreased expression (77):
IFRD1, TPSB2, HHEX, MYC, ID1, TGIF1, CEBPG, RND3, ZNF232, CHD7, ARID5B, ELANE, AZGP1, EPAS1, HOXA5, CDC25A, SRGN, SLC38A2, HMOX1, AURKA, NRIP1, IGFBP6, ID3, CD24, ETS2,
RHOB, ZFP36L2, KLF4, TFAP2C, ANXA3, GPNMB, MID1IP1, HERPUD1, CBR3, FOSL1, NFIL3, DDIT4, PERP, BTG1, CDC42EP4, DNAJB1, DUSP1, KLF10, DPT, NFKBIA, S100P, TSC22D3, KLF5, ARL4C, CCNE2,
BAG5, HSPA6, CDCA4, ARID4B, MAFF, MED17, CLC, TFAP2A, EIF5, CDKN1B, KEAP1, SLC7A11, CCNF, ADRB2, GATA2, BASP1, TIPARP, HES1, ZMIZ1, TARP, TXNIP, AURKB, AVPI1, SMAD1, IER5,
CXCL13, CKS2
